# GSE134191 2 V 1 METFORMIN MOUSE

Organism: Mus musculus
Source: Enrichr library RummaGEO DrugPerturbations 2025
Set type: genes differentially expressed after treatment with a drug or compound
Resource: https://rummageo.com/

Up-regulated or higher (26):
- Kif13b (kinesin family member 13B)
- Gmnn (geminin)
- Rpl39 (ribosomal protein L39)
- Ss18l2 (SS18, nBAF chromatin remodeling complex subunit like 2)
- Csf1r (colony stimulating factor 1 receptor)
- Rps28 (ribosomal protein S28)
- Tmem242 (transmembrane protein 242)
- Snrnp25 (small nuclear ribonucleoprotein 25 (U11/U12))
- Thra (thyroid hormone receptor alpha)
- Map4k5 (mitogen-activated protein kinase kinase kinase kinase 5)
- Orc1 (origin recognition complex, subunit 1)
- Mospd3 (motile sperm domain containing 3)
- Ccdc92 (coiled-coil domain containing 92)
- Zcchc17 (zinc finger, CCHC domain containing 17)
- Nemp1 (nuclear envelope integral membrane protein 1)
- Wdr13 (WD repeat domain 13)
- Mrpl27 (mitochondrial ribosomal protein L27)
- Naxd (NAD(P)HX dehydratase)
- Smpd2 (sphingomyelin phosphodiesterase 2, neutral)
- Got1 (glutamic-oxaloacetic transaminase 1, soluble)
- Otud1 (OTU domain containing 1)
- Aen (apoptosis enhancing nuclease)
- Tmem184c (transmembrane protein 184C)
- Sbk1 (SH3-binding kinase 1)
- Cox8a (cytochrome c oxidase subunit 8A)
- Cox19 (cytochrome c oxidase assembly protein 19)

Down-regulated or lower (9):
Fer, Edaradd, Tfeb, Tnfrsf4, Naif1, St6galnac3, Cyp4v3, Gabrb3, St7

Study: GSE134191
